# CRCGN009_HEPG2_24H:K14

Organism: Homo sapiens
Source: Harmonizome dataset Carcinogenome Chemical Perturbation Carcinogenicity Signatures
Set type: small molecule perturbation
Association: gene-small molecule perturbation associations by differential expression of gene following small molecule perturbation
Measurement: gene expression by L1000 assay

alpha-methyldopa sesquihydrate 20.0 um perturbation at 24 h in HEPG2 (Carcinogenome)

Increased expression (35):
- CYCS (cytochrome c, somatic)
- HERC6 (HECT and RLD domain containing E3 ubiquitin protein ligase family member 6)
- CARMIL1 (capping protein regulator and myosin 1 linker 1)
- TRIM13 (tripartite motif containing 13)
- ABHD6 (abhydrolase domain containing 6, acylglycerol lipase)
- HLA-DMA (major histocompatibility complex, class II, DM alpha)
- LOC122526780 (uncharacterized LOC122526780)
- RRS1 (regulator of ribosome synthesis 1)
- RELB (RELB proto-oncogene, NF-kB subunit)
- P4HTM (prolyl 4-hydroxylase, transmembrane)
- PPARG (peroxisome proliferator activated receptor gamma)
- PLCB3 (phospholipase C beta 3)
- MEST (mesoderm specific transcript)
- ZNF589 (zinc finger protein 589)
- GARRE1 (granule associated Rac and RHOG effector 1)
- GSTZ1 (glutathione S-transferase zeta 1)
- MAP7 (microtubule associated protein 7)
- NOL3 (nucleolar protein 3)
- CORO1A (coronin 1A)
- PACSIN3 (protein kinase C and casein kinase substrate in neurons 3)
- TBC1D31 (TBC1 domain family member 31)
- PMM2 (phosphomannomutase 2)
- HACD3 (3-hydroxyacyl-CoA dehydratase 3)
- SATB1 (SATB homeobox 1)
- DRC9 (dynein regulatory complex subunit 9)
- TCTA (T cell leukemia translocation altered)
- SUMF2 (sulfatase modifying factor 2)
- PON2 (paraoxonase 2)
- VGLL4 (vestigial like family member 4)
- CCNA1 (cyclin A1)
- RACGAP1 (Rac GTPase activating protein 1)
- TXNL4B (thioredoxin like 4B)
- CDK3 (cyclin dependent kinase 3)
- SLC16A1 (solute carrier family 16 member 1)
- TESK1 (testis associated actin remodelling kinase 1)

Decreased expression (23):
- GNAS (GNAS complex locus)
- LDHD (lactate dehydrogenase D)
- UGDH (UDP-glucose 6-dehydrogenase)
- MAPK13 (mitogen-activated protein kinase 13)
- OXA1L (OXA1L mitochondrial inner membrane insertase)
- NR2F6 (nuclear receptor subfamily 2 group F member 6)
- ZW10 (zw10 kinetochore protein)
- IDH1 (isocitrate dehydrogenase (NADP(+)) 1)
- WASHC4 (WASH complex subunit 4)
- RAI14 (retinoic acid induced 14)
- TXNRD1 (thioredoxin reductase 1)
- MAP4K4 (mitogen-activated protein kinase kinase kinase kinase 4)
- TLE1 (TLE family member 1, transcriptional corepressor)
- PRSS58 (serine protease 58)
- HEATR1 (HEAT repeat containing 1)
- EDEM1 (ER degradation enhancing alpha-mannosidase like protein 1)
- SPINK1 (serine peptidase inhibitor Kazal type 1)
- HCFC2 (host cell factor C2)
- SYTL2 (synaptotagmin like 2)
- PLAT (plasminogen activator, tissue type)
- PAMR1 (peptidase domain containing associated with muscle regeneration 1)
- TCEAL4 (transcription elongation factor A like 4)
- PGAP6 (post-GPI attachment to proteins 6)
